Organism: Homo sapiens
Source: CM4AI KOLF21J CRISPRi Gene Perturbation Atlas, Harmonizome

Up-regulated genes (279):
ABCC11, ACSBG2, ADGRA1, ADGRB1, ADGRD1, ADRA1B, AKR1C4, ANGPTL8, ANKRD61, ARAP3, ARL14EP, ARNT2, ARR3, ASPA, ATP10B, ATP5MC3, BTBD3, C11orf91, C17orf100, C1QL2, C22orf31, C2CD4B, C2orf68, C3orf22, CALN1,
CAMKK2, CCDC177, CCL25, CCNE2, CD3E, CDC7, CERS3, CERS5, CES3, CES5A, CFAP107, CFAP99, CHLSN, CHRDL1, CHRNA7, CIMIP7, CLCNKA, COA7, COG1, COG5, COL13A1, COL17A1, COPS6, CPLX4, CPO,
CRK, CRX, CWF19L1, CYP1A1, CYP3A43, CYP4B1, DDHD2, DHH, DLD, DLG5, DLX3, DMRTB1, DMTN, DNAH8, DNAJA1, DNAJC18, DUSP9, DYNLRB1, EAF1, EGFLAM, ELAVL4, ENTHD1, ERFL, EXOC3L4, EYA4,
F2RL3, FAAP24, FAM163A, FAM229A, FAM3D, FBLN7, FBXO43, FBXW10, FGD1, FGD2, FKBP6, FMO2, FNIP2, FOXN4, GABBR2, GALNTL5, GALR2, GATA1, GC, GFAP, GIN1, GOLGA8H, GOLPH3L, GPNMB, GPR68,
GPR78, GPR83, GRAPL, GSTT2, GUCY1A2, HAO2, HAPLN2, HBA2, HBQ1, HHIPL2, HJV, HLA-G, HPCA, HRH1, HSPA1L, HUS1B, IER5L, IL21, INCA1, INHA, INHBC, ITGA8, KCNK3, KCNRG, KIZ,
LCAT, LEKR1, LGALS14, LGALS4, LOC124906010, LORICRIN, LPAR5, LTAP1, LYL1, MAEL, MAGEC3, MAPK8, MARCHF10, MEPE, MFSD2B, MISP, MPV17, MRAP2, MRLN, MRPL11, MSANTD2, MSANTD3, MTTP, MYBPHL, MYH1,
MYH6, MYO1C, MYOG, MYORG, NGB, NKD1, NOAZFP, NOTCH2NLB, NPIPB9, NR4A3, NRROS, OOSP1, OR14A2, OR2AT4, OTX1, OXSM, P2RY2, PAM16, PANX2, PATE2, PAX3, PAX4, PCDHGA12, PCMTD1, PCSK9,
PDC, PDZRN4, PEX39, PGBD1, PIAS1, PLAGL2, PLEKHG7, PLVAP, POTEJ, POU2AF1, PPP1R13B, PPP1R3D, PROKR1, PROSER3, PRPH, PRR19, PRXL2A, PSCA, PTGIR, PTPN14, PTPRU, PTRH2, PVALEF, RAB11FIP2, RAD23B,
RASD2, RASSF10, RBM22, REEP1, RERGL, RETNLB, RGS8, RHOXF2B, RNF112, RNF135, RPL22L1, RSPH10B, RSPH10B2, SAG, SAXO4, SCN2B, SEL1L2, SERTM2, SFN, SIK2, SLC16A8, SLC26A7, SLC40A1, SLCO2B1, SMIM36,
SMIM38, SMPD2, SNRPE, SPDEF, SPINK6, SPMIP10, SRGAP2B, SRL, STAP1, STX1B, STX2, STYXL2, SUSD2, TAS1R1, TAS2R31, TAS2R50, TBC1D10C, TBXA2R, TCF19, TEKT5, TEKTL1, THAP8, TJP3, TLE6, TMC3,
TMEM150C, TMEM255A, TMEM40, TMEM52B, TNNI2, TNS4, TPK1, TRPM5, TSPAN1, TTLL10, TULP1, TXNDC12, UBE2N, ULBP3, UNC13A, UNC93A, UPB1, VPS18, VSTM1, VWA5B2, VWA7, WLS, XRN1, ZBED1, ZDHHC5,
ZNF423, ZNF467, ZNF843, ZSCAN26

Silenced gene: OTOL1
